Set: FTO
Species: Homo sapiens
Database: Harmonizome dataset CM4AI KOLF21J CRISPRi Gene Perturbation Atlas
Description: fat mass and obesity associated. This gene is a nuclear protein of the AlkB related non-haem iron and 2-oxoglutarate-dependent oxygenase superfamily but the exact physiological function of this gene is not known. Other non-heme iron enzymes function to reverse alkylated DNA and RNA damage by oxidative demethylation. Studies in mice and humans indicate a role in nervous and cardiovascular systems and a strong association with body mass index, obesity risk, and type 2 diabetes. [provided by RefSeq, Jul 2011] (NCBI Entrez Gene Database, 79068)
Set type: gene perturbation
Association: gene-gene perturbation associations by differential expression of gene A following perturbation of gene B
Measurement: gene expression by RNA-seq

Increased expression (276):
PCDHB4, GTF2A1L, EGR3, SCIMP, PAX7, BTLA, NPR3, CARD9, PTGER3, TLR5, NOTO, LIX1, FGL1, CX3CL1, DYDC1, BSND, TBX20, ZNF436, PCDHA5, TBXA2R, CFAP99, CCDC38, SLC2A5, ALX4, OPTC,
GARIN1A, GSDMA, IL2RB, ZAP70, SH2D7, LVRN, NWD2, TMEM191C, TMEM100, FGF6, ADTRP, OR10A4, GRXCR2, TM4SF5, SOST, PNMA5, DHRS9, PRSS22, NUGGC, PCDHGB3, IL5RA, FFAR4, KCNJ5, THRSP, TRPV5,
SFTPB, ABCG5, MMP20, C1GALT1C1L, GPR101, HEPHL1, LGI1, LYZL6, ASB10, JCHAIN, MPO, PAX6, C8orf74, TAS2R10, TAS2R13, ATOH8, FOLR2, XCL1, NPIPA8, SPMIP1, NHLH2, DUSP8, KLHDC7B, ANO3, IFIT1B,
OR1R1, LTF, ROPN1, GDF6, SQOR, FAM237B, G6PC1, SPEGNB, THSD8, PPIAP39, SPMIP3, SMIM45, SERTM2, DYNLT4, C1QTNF12, ANKRD40CL, LRRC72, C7, ALG10B, EDAR, PANX3, CCIN, HRH1, ZACN, IDO2,
DNAJC5B, MAP3K7CL, IL22RA1, HPR, CD48, NR1I3, SAA4, CCR9, PRR4, TCF23, RASAL3, INSRR, MYOG, ZNF257, ZAN, PCDHB6, WFDC13, TRIM29, MOBP, PCDHGB4, GCGR, AKR7A3, ENDOU, BCL2L15, DLX3,
DNAJB13, VAX2, OR6X1, WFIKKN2, ACSM5, PRSS55, MAGEB17, SMYD1, LMAN1L, GABRD, DES, CLEC7A, MR1, ZNF703, DEFA6, DRD4, CHRNA6, C2CD4B, P2RY13, C20orf144, GPR119, ISL2, PCDH12, UTS2R, CDH10,
ADAM2, MAB21L1, GSTA2, CST1, SCNN1B, AMN, TH, AQP9, LY96, SLC22A24, SERPINB2, TEX29, DENND2D, NUTM2B, C22orf31, ZNF831, CHRM1, PTGDR, GPRC5A, WFDC10A, ANGPTL3, TMEM86A, CETP, ABCD2, LRRC31,
GABRG1, MS4A12, CYP4Z1, MEPE, PCDHAC2, PRG2, TMIGD3, FKBP1C, C9orf57, STMND1, GJB6, LAMB3, MAEL, FNDC9, PCSK1, RBM44, MAGEA4, CTRL, PHYHD1, GPHA2, ZBED1, FAM171A1, ITGA2B, C3orf49, CYRIA,
HMGA2, IL6ST-DT, TET2, ZNF260, CDK1, EFNA1, UFD1, GLCCI1, CMC4, RAB8A, TPM2, BOC, RNF126, AGO2, SHISA5, MTRFR, ZBTB21, SMARCD3, EP300, C11orf86, SLC5A4, EQTN, MSI2, LRRC7, LIF,
NIPSNAP2, SEMA3F, HDAC11, GUCY2C, FOXN3, BLVRB, PCDHGB7, CEP44, BSG, CRLF2, MOB3A, ZNF83, TPP1, SARAF, NUP42, DUSP7, SPRY4, PLP1, SSU72, VWDE, SEZ6L2, SAPCD1, MOSPD1, RBM15, MX1,
EFTUD2, LGALS14, EIF4A2, FUS, HDAC6, TRAPPC2, NFYB, CDYL2, GPCPD1, ARHGEF35, CNTN1, UTP14A, SPATA16, CR1L, ITPR1, PCTP, PYGO1, ARRDC1, NKIRAS1, HBQ1, TMEM106C, BTBD18, TFAP2E, ACP1, ZRSR2,
ZNF736

Decreased expression (128):
- CDH22 (cadherin 22)
- TSSK3 (testis specific serine kinase 3)
- SLC10A4 (solute carrier family 10 member 4)
- DKK2 (dickkopf Wnt signaling pathway inhibitor 2)
- GPRASP3 (G protein-coupled receptor associated sorting protein family member 3)
- PRRT1 (proline rich transmembrane protein 1)
- MAP3K4-AS1 (MAP3K4 antisense RNA 1)
- PP2D1 (protein phosphatase 2C like domain containing 1)
- SBSPON (somatomedin B and thrombospondin type 1 domain containing)
- MYO18B (myosin XVIIIB)
- ZP3 (zona pellucida glycoprotein 3)
- RAP2B (RAP2B, member of RAS oncogene family)
- ARF1 (ARF GTPase 1)
- FTO (FTO alpha-ketoglutarate dependent dioxygenase)
- COASY (Coenzyme A synthase)
- PDIK1L (PDLIM1 interacting kinase 1 like)
- PPBP (pro-platelet basic protein)
- LMNTD2 (lamin tail domain containing 2)
- LRRC55 (leucine rich repeat containing 55)
- DSG3 (desmoglein 3)
- NLRP7 (NLR family pyrin domain containing 7)
- GJB3 (gap junction protein beta 3)
- NME5 (NME/NM23 family member 5)
- OR10A2 (olfactory receptor family 10 subfamily A member 2)
- ACRBP (acrosin binding protein)
- TM4SF20 (transmembrane 4 L six family member 20)
- NWD1 (NACHT and WD repeat domain containing 1)
- SPINK6 (serine peptidase inhibitor Kazal type 6)
- GNAT2 (G protein subunit alpha transducin 2)
- TTPA (alpha tocopherol transfer protein)
- INHBC (inhibin subunit beta C)
- SLC35G5 (solute carrier family 35 member G5)
- PTX3 (pentraxin 3)
- KCND3 (potassium voltage-gated channel subfamily D member 3)
- BCAN (brevican)
- SERPINA5 (serpin family A member 5)
- LYL1 (LYL1 basic helix-loop-helix family member)
- COL17A1 (collagen type XVII alpha 1 chain)
- KLK13 (kallikrein related peptidase 13)
- GBGT1 (globoside alpha-1,3-N-acetylgalactosaminyltransferase 1 (FORS blood group))
- EPHA5 (EPH receptor A5)
- IP6K3 (inositol hexakisphosphate kinase 3)
- ANGPTL8 (angiopoietin like 8)
- IQCN (IQ motif containing N)
- INSYN1 (inhibitory synaptic factor 1)
- TBC1D3L (TBC1 domain family member 3L)
- CYP2C18 (cytochrome P450 family 2 subfamily C member 18)
- XKR3 (XK related 3)
- MUSTN1 (musculoskeletal, embryonic nuclear protein 1)
- MAP3K19 (mitogen-activated protein kinase kinase kinase 19)
- SLC29A1 (solute carrier family 29 member 1 (Augustine blood group))
- ZNG1C (Zn regulated GTPase metalloprotein activator 1C)
- COPS4 (COP9 signalosome subunit 4)
- FAR2 (fatty acyl-CoA reductase 2)
- LMAN2L (lectin, mannose binding 2 like)
- LPCAT3 (lysophosphatidylcholine acyltransferase 3)
- SIT1 (signaling threshold regulating transmembrane adaptor 1)
- C1orf74 (chromosome 1 open reading frame 74)
- CLASP1 (cytoplasmic linker associated protein 1)
- ELOF1 (elongation factor 1)
- MKKS (MKKS centrosomal shuttling protein)
- IL34 (interleukin 34)
- TP53I13 (tumor protein p53 inducible protein 13)
- ADCY2 (adenylate cyclase 2)
- ZNF585A (zinc finger protein 585A)
- FBXW7 (F-box and WD repeat domain containing 7)
- H2BC7 (H2B clustered histone 7)
- CPVL (carboxypeptidase vitellogenic like)
- HFM1 (helicase for meiosis 1)
- ATF7IP2 (activating transcription factor 7 interacting protein 2)
- DPH5 (diphthamide biosynthesis 5)
- INSC (INSC spindle orientation adaptor protein)
- ATOSB (atos homolog B)
- PSMA7 (proteasome 20S subunit alpha 7)
- ADIPOR2 (adiponectin receptor 2)
- RGS17 (regulator of G protein signaling 17)
- RIN3 (Ras and Rab interactor 3)
- PBX2 (PBX homeobox 2)
- IFRD2 (interferon related developmental regulator 2)
- TTC39B (tetratricopeptide repeat domain 39B)
- NLRP1 (NLR family pyrin domain containing 1)
- PDE6G (phosphodiesterase 6G)
- ZNF589 (zinc finger protein 589)
- LOC122455342 (testis-specific serine/proline-rich protein)
- COMMD7 (COMM domain containing 7)
- KCTD13 (potassium channel tetramerization domain containing 13)
- PLCL1 (phospholipase C like 1 (inactive))
- PSTPIP1 (proline-serine-threonine phosphatase interacting protein 1)
- CTSC (cathepsin C)
- LOC124902694 (uncharacterized LOC124902694)
- KLK1 (kallikrein 1)
- CIART (circadian associated repressor of transcription)
- CCNG1 (cyclin G1)
- MAP1LC3C (microtubule associated protein 1 light chain 3 gamma)
- ELMO3 (engulfment and cell motility 3)
- CACNB3 (calcium voltage-gated channel auxiliary subunit beta 3)
- CARD14 (caspase recruitment domain family member 14)
- GPR37 (G protein-coupled receptor 37)
- MTX3 (metaxin 3)
- HSPA1B (heat shock protein family A (Hsp70) member 1B)
- CRIP2 (cysteine rich protein 2)
- RBM3 (RNA binding motif protein 3)
- ARHGAP9 (Rho GTPase activating protein 9)
- AKR1C1 (aldo-keto reductase family 1 member C1)
- CDHR1 (cadherin related family member 1)
- LRRC23 (leucine rich repeat containing 23)
- NFE2L2 (NFE2 like bZIP transcription factor 2)
- GLUD1 (glutamate dehydrogenase 1)
- CSRP2 (cysteine and glycine rich protein 2)
- SNTG1 (syntrophin gamma 1)
- MRPL27 (mitochondrial ribosomal protein L27)
- CSF2RA (colony stimulating factor 2 receptor subunit alpha)
- HADH (hydroxyacyl-CoA dehydrogenase)
- BICRAL (BICRA like chromatin remodeling complex associated protein)
- HIBADH (3-hydroxyisobutyrate dehydrogenase)
- KCTD1 (potassium channel tetramerization domain containing 1)
- BRD10 (bromodomain containing 10)
- EMC3 (ER membrane protein complex subunit 3)
- ITSN1 (intersectin 1)
- WNK3 (WNK lysine deficient protein kinase 3)
- KXD1 (KxDL motif containing 1)
- AP3D1 (adaptor related protein complex 3 subunit delta 1)
- PERP (p53 apoptosis effector related to PMP22)
- TUBB2B (tubulin beta 2B class IIb)
- XKR6 (XK related 6)
- ARG2 (arginase 2)
- NDST1 (N-deacetylase and N-sulfotransferase 1)
- SUMO1 (small ubiquitin like modifier 1)
